Organism: Homo sapiens
Source: Harmonizome dataset LINCS L1000 CMAP CRISPR Knockout Consensus Signatures
Set type: gene perturbation
Association: gene-gene associations by differential expression of gene A following perturbation of gene B
Measurement: gene expression by L1000 assay

Increased expression (250):
CX3CR1, SERPINA1, ADD3, KCTD12, CCL20, CEMIP, LYN, ALCAM, AEBP1, LSM5, LCN2, THBS2, PDZK1IP1, CD93, IGFBP2, FCGBP, SLC5A6, TNFAIP3, XIC, RCAN1, CHST15, GAS1, TM9SF3, GATA6, AZGP1,
BIK, CRYBG1, NID2, INSR, DIAPH2, VNN1, MXRA5, SLC2A3, SLC43A3, SFRP4, HOXC6, IGLL1, SMCO4, LGALS3, ASCL1, CTBP2, ARHGDIB, CLEC11A, IPO13, S100A6, SERPINA3, BHLHE41, AOC1, SLC25A37, PHLDA2,
PLAAT4, DPYSL3, SLC7A11, DCT, AREG, SLC18A1, GLDC, IFI16, PXDN, HTRA1, CCNB1IP1, MME, LY96, GALNT6, KLF2, GOLGA8H, PLS3, GABRP, SH3YL1, IRX5, PELI2, KRT15, MAFB, C2CD5, DOK5,
IKBKE, CLDN8, EEF1D, ANGPTL2, CAPG, PELI1, TNFRSF10B, NDRG1, PRRG1, SNHG32, SYNE3, PBX3, RUNX1, ZW10, BBOX1, DPEP1, ARHGAP32, SERPINF1, PITX3, SPATA20, ERCC5, LTBP2, STC1, PLAUR, SAV1,
VDAC1, BTF3P11, NOP53, RCBTB2, P2RX7, MUC5AC, TRIB2, OAT, MT1X, ZNF721, XPNPEP1, PAK1, ENOPH1, IFFO1, TUBB2B, TUBB2A, SINHCAF, ZMAT3, DDX42, SCN3A, PHACTR1, PHLDA1, DEFB1, LST1, PLEKHJ1,
TMEM87A, ZDHHC6, VAV3, CTSD, SRPX, ARF6, JAG1, MICAL1, PODXL, SULF1, DPYD, RNASE2, APOC2, ASRGL1, TMEM131L, VPS13C, MOK, FHIT, HNRNPH1, NANOG, MKNK2, EFCAB14, DNAJB1, CDKN1B, NUDT4,
TCN1, KCNJ16, FOXJ3, ATP10B, CTNND1, YWHAE, BAMBI, RGS4, GTPBP8, HEATR1, NOSIP, CTSG, GPRC5B, CNOT4, REG1A, C1orf54, SF3A2, MT1E, SERPINB8, BPHL, RPL36, VEGFA, CSTA, GUCY2C, CFI,
YWHAZ, CXCL8, VCAN, NOL3, CAST, JUN, GSPT2, ZNF430, INAVA, PABPC4, PDE4B, SLC7A7, CPVL, SERPINB2, CHD7, BGN, SLC12A8, VPREB1, PTPN1, NKX3-1, NOD2, HOXC10, CRYBG3, ICAM2, XPO7,
COLGALT2, ZBTB18, TOR1A, HNRNPA1, CD1E, AHNAK, GDF3, ACAT2, NOTCH3, UCP2, APOA2, PLIN3, FAM111A, ACVR1B, FCER1G, HSD17B11, CLDN10, PSAP, TCTA, RECK, PRKCA, E2F2, CILP, PDCD4, AZU1,
OXA1L, EIF4B, LEFTY1, NAT1, PTPRE, SLC25A36, HPS4, PLAAT3, SP140L, YBX1, SPON2, GPR137B, LGMN, ENAH, SOX10, STS, CNTN1, RIPK4, TNFSF4, HDAC9, SLC26A4, FABP7, TMEM255A, GATAD2A, CD81

Decreased expression (250):
TSPAN13, MAP7, S100P, PHACTR2, ID1, PPARG, FABP4, AKR1C3, MRPS16, AQP3, GNAS, HOPX, FKBP11, BASP1, S100A2, AGR2, AKR1C2, MECOM, NFATC3, IFI44L, MGLL, SYNGR3, CEACAM1, KRT17, DCK,
GJA1, MALL, TCIM, UPK1B, JCHAIN, IL13RA2, HPGD, TGM2, SELENOP, HSPB8, MBOAT7, ZDHHC11, ISG15, BTBD3, FGFR3, SPON1, AKR1C1, CXCL13, SERPINI1, TXNDC9, MFAP4, OAS1, INHBB, PIP5K1B, TCF4,
PLPP3, CCL8, SLCO4A1, PCP4, KRT7, LPAR1, ABCG1, SLPI, GGH, PON3, ENTPD3, FAM30A, IFI44, HMGCS2, SST, PDCD6, SUB1, KIF5B, CXCL14, COL4A5, NDUFB6, DNAJB6, PCNA, CEP15, LYPD3,
PXMP2, GRIA2, SPARCL1, KANK2, CHKB, SLC1A3, CEACAM6, PON2, NPR3, GDE1, CCND2, CDK2AP1, IFITM1, AMH, ITGA6, NSFL1C, FEZ2, STOM, ADAMDEC1, CCT5, CYFIP2, BANK1, SPATS2L, CRIP2, KLF5,
RTL8C, HIGD1A, MX1, NIT1, TAC1, MOB4, LAMA5, SLC26A2, AMIGO2, SERPINB5, PRKCZ, QPCT, CCNB1, PCK1, CD40, NPTX2, ANOS1, GSTA4, ATP2A2, ASF1A, PLAGL1, CD59, ID2, PDE2A, GPR171,
KCNK3, SFTPD, AADAC, ALDOA, ATP8A1, CCL4, CPM, GNA11, KRT6A, IFIT1, ISCU, OAS3, CHN1, NNT, HAT1, ANXA3, RAB32, EGLN3, SFN, MPZL2, FXYD3, ADH1B, FZD10, ACOT13, DNAJA3,
TXN, TUBA4A, MAGEA4, GPM6B, BAALC, KRT16, MCOLN1, ARPP19, CIT, TPD52L1, TMEM106B, GCH1, FGF13, IFI27, TDP2, MDH1, TSPAN6, ITM2C, SELENOT, REEP1, PLPP1, PRELID3B, SLC38A1, IGF1, GET1,
CCL19, COMT, UBE2M, CADM1, PLS1, EMID1, LMO3, GAREM1, GOLPH3, NEK7, GABARAPL2, CHMP5, FZD5, GNB2, CAMK2G, ACTC1, TUBG1, ST6GALNAC5, HLA-DPA1, IDH3A, ADK, CCL13, CD34, DSTN, CHGB,
RPS6KA5, SNRPB, ENPP2, DAAM2, IL2RB, PLCB1, ELOVL5, PDCD10, LYPLA1, HTATIP2, BCAR3, ETS2, NPTX1, CACNB2, SCD, SYT1, MARCHF5, MELK, CUEDC1, COMMD3, APOBEC3B, MSX1, CYTIP, TMEM267, CSRP3,
C1GALT1C1, DYNLT1, NXN, GPX3, RIT1, PBK, UXT, SLC39A6, IL32, RPN2, AQP4, C1QA, PPP4C, DHRS11, GSTA1, SLC47A1, RTN1, SRP9, CD320, MT1M, MYCBP, PERP, SMC2, MREG, IRF8

Gene set: CDK11B
cyclin-dependent kinase 11B. This gene encodes a member of the serine/threonine protein kinase family. Members of this kinase family are known to be essential for eukaryotic cell cycle control. Due to a segmental duplication, this gene shares very high sequence identity with a neighboring gene. These two genes are frequently deleted or altered in neuroblastoma. The protein kinase encoded by this gene can be cleaved by caspases and may play a role in cell apoptosis. Alternative splicing results in multiple transcript variants. [provided by RefSeq, Apr 2014] (NCBI Entrez Gene Database, 984)
Link: https://ncbi.nlm.nih.gov/gene/984
